# CDK4 KNOCKDOWN HUMAN GSE8866 SAMPLE 1987

Organism: Homo sapiens
Source: KEA3, kinase perturbations GEO library
Content: genes that change after a single kinase is perturbed (GEO study)

Genes (349):
ACSL3 ACTB ACTG1 ADH5 ADRM1 AKR1B1 ALCAM ANP32E ANXA2 ANXA5 AP2M1 APOO ARL5A ARL6IP1 ARL6IP5 ARMCX6 ASAP2 ASS1 ATF4 ATP5MC3 ATP5MF ATP5MJ ATP5PB ATP6V0C AURKA
B2M B4GALT5 BCAS2 BEX4 BOLA3 BRI3BP BSCL2 BUB1B BUD31 CALM1 CAPN2 CCDC59 CCNA2 CCNB1 CCNH CCT3 CCT5 CDC20 CDC25B CDC26 CDK2AP1 CDK4 CDKN2C CDKN3 CENPK
CENPV CENPW CFL1 CHCHD2 CHCHD3 CKS1B CKS2 CLIC1 CLTC CMC2 CNOT7 COA6 COX6A1 COX6C COX8A CPLX1 CPOX CRIP1 CRMP1 CRNDE CTSA CYC1 CYSTM1 DAD1 DBF4
DBI DCTN3 DCTPP1 DDX39A DEK DLK1 DNAAF5 DNMT1 DNTTIP2 DPYSL2 DTL DUSP12 DUT EEF1D EIF1 EIF1AX EIF2A EIF3H EIF3I EIF3J EIF4H EIF5 EMC4 ENO1 ENOPH1
ERP29 FABP5 FBL FEV FKBP1B FTL FXYD6 GAPDH GATA2 GET3 GGCT GGH GINS1 GINS2 GLA GMNN GNB1 GNB2 GPN1 GSTP1 GTF2IP1 GTF3A GTF3C2 GTF3C6 H2AZ1
H2AZ2 H4C3 HADHB HAND1 HAUS1 HDAC1 HIF1A HIGD1A HINT1 HMGB2 HMGN2 HMGN3 HNRNPC HSD17B10 HSP90AA1 HSP90AB1 HSPA8 ID2 IFT22 IL13RA2 ILF2 INA ITGB3BP KARS1 KDELR2
KPNA2 KPNB1 LAPTM4A LBR LCLAT1 LGALS1 LRP11 LRRC47 LSM1 LSM3 LYSMD2 MAD2L1 MANF MAPK6 MCM2 MCM3 MCM5 MCM6 MCM7 MELK MIR1244-3 MLF2 MORF4 MORF4L1 MRPL13
MRPL15 MRPL3 MRPL37 MRPL47 MRPL51 MRPL9 MRPS28 MSANTD3 MTCH1 MTX1 MXRA7 MZT1 NCKAP1 NDUFA6 NDUFB3 NDUFC1 NDUFS3 NEDD8 NEFL NEFM NIPSNAP2 NOP58 NPM1 NSA2 NUF2
NUP35 NUSAP1 ODC1 ORC6 PBK PCLAF PCNA PCNP PDCD10 PDZD11 PEG10 PFN2 PGRMC1 PHB2 PHF19 PIR PKD1P1 PKM PLP2 POLE3 POLR2J POM121C POP7 PPIA PPT1
PRC1 PRCP PRDX1 PRDX6 PRPS1 PRR11 PRSS12 PRXL2A PSMA5 PSMB3 PSMB6 PSMB7 PSMC1 PSMD1 PSMD11 PSMD14 PSMD2 PSMD3 PTDSS1 PTMA PTMAP5 PTP4A2 PTTG1 RAB5IF RACGAP1
RAD23B RAMAC RB1CC1 RBBP7 RBP1 RCN2 RFC2 RFC4 RGS16 RNASEH2A RNF11 RPA3 RPL12 RPL19 RPL22L1 RPL28 RPL29 RPL32 RPN2 RPS12 RPS2 RPS20 RPS29 RRM2 RRP1B
RUMY4 S100A11 SACK1D SCG2 SCRN1 SDHB SDHD SEM1 SH2B3 SKA2 SLBP SLC25A3 SLC25A5 SLC25A6 SLC38A1 SLC5A6 SLC7A5 SMC4 SNHG1 SNHG16 SNRNP25 SNRNP27 SNRPD3 SNRPG SNX7
SRGAP2C SSR2 STRA13 STXBP1 TBPL1 TCEAL7 TCEAL9 TFRC THAP12 THOC7 TIMP1 TMEM183BP TMEM243 TMEM97 TMX2 TOP2A TPX2 TRAK2 TRMT5 TUBA1C TUBB TUBB2A TUBB3 TUBB4B TUBG1
TXNDC12 TYMS UBA2 UBC UBE2C UBE2E3 UBE2L3 UBE2S UBE2T UBR7 UFD1 UHRF1 USP1 UXT VDAC2 VIM XPO6 XRCC6 ZMPSTE24 ZNF367 ZNG1A ZNHIT3 ZWILCH ZWINT
